BRD-K34405227
Homo sapiens, Harmonizome dataset LINCS L1000 CMAP Chemical Perturbation Consensus Signatures

Set type: small molecule perturbation
Association: gene-small molecule associations by differential expression of gene following small molecule perturbation
Measurement: gene expression by L1000 assay

Increased expression (351):
CD19, SHB, POPDC3, PAX5, PXN, TCL1A, RARA, TSPAN8, PTDSS1, HPX, CD22, ITGAX, TSPAN32, FOXN1, KLHL41, GPR35, TM9SF4, MYL11, MYH3, COLEC12, RXRG, S1PR4, MYOT, CACNG1, FES,
HLA-DPA1, C1orf105, SLC12A8, CPN1, MYBPH, TEX28, TAPT1, FGR, MUC5B, SNHG32, ADRB1, ACTN2, CAV3, APOBEC2, ZCCHC24, FCMR, MELTF, PFKFB4, PHACTR1, ENO3, CLEC2D, ATP5MC1, TRPV2, GFRA1, CD48,
PROP1, FCGR2B, RGS14, CSRP3, WDR91, ATP2A1, SIX1, SMPX, PCSK6, MYH8, NEUROD4, PCYOX1L, GCGR, PRRG3, FGGY, PIK3R5, MAGEA10, NFE2L3, NOX1, RAI14, TPM3, BFSP2, EVI5, DOK3, IL36A,
CPN2, NEDD4L, CD302, HLA-DRB1, BPIFA1, FXYD1, POP1, FRS3, HS3ST2, AMBN, PYGM, TNNT3, GNG13, NLRP1, MS4A1, OTOF, SYNE3, KIR2DL1, CNPY3, MYBPC2, TP73, HABP4, CACNA2D2, CTNNA3, FLNC,
AQP6, EN2, ADORA2B, CARD14, PRB4, GFOD1, SRR, ALDH1A3, POLR1E, LBR, LAMC1, FGF6, CR2, KPNA3, ACSL4, TNNI3K, MSMB, MYF6, EIF3E, TDRD3, MYH7, SLC35D2, SCN3B, KAZALD1, CKM,
BANK1, ACAT2, CYP2D7, HLA-DRA, CES1, GABRA3, PRPH2, CDC14B, HOXB1, TRPM6, KLK11, MED4, SP140, AMPD1, UXT, LILRB3, CAPN3, ANGPTL8, SYNPO2L, CD79B, NRGN, LINC03124, ARL4D, TNNI1, DHPS,
ALDOC, KCNJ1, DENND1C, S1PR5, CYP1A1, SERPINA6, CAPN5, CACNB4, AKAP12, CHRNA4, GPR68, LSAMP, CCKAR, IPO7, HLA-F-AS1, LDB3, FCER2, HLA-DMA, EPHB2, MROH7, MYL2, C8B, FNDC8, ZNF771, F2,
KCNE2, KIR3DL3, MPZ, SDC2, CLUL1, ALLC, TBC1D2, ITIH1, KIR3DL1, ANGPTL2, DUSP13B, BEST1, KLK2, PLPPR1, CCR6, ZNRF4, SIM2, USP22, PRSS22, C11orf21, RPL3L, STX10, HIPK2, PYGO1, SLC16A3,
CREB3L1, MECOM, NMT2, IL2RA, RAB3A, CD226, OR1A1, DCBLD2, GNE, ABCB4, KLK13, MYOZ2, ATXN8OS, MYO3A, AGXT, CYP27A1, RDH11, VPREB3, ADAM19, SLC26A4, NT5DC3, KANSL3, SLC13A4, GCNT4, TTN,
SOX9, NBL1, HAPLN2, MYRF, MYBPC1, POU2AF1, ACR, BCAS4, PGAP4, TNNC1, B4GALNT1, FOXRED2, CLDN14, HTR5A, FGF21, F7, C8A, TMC6, CD79A, NOS1, ATP2B2, GADD45G, MGMT, DOCK1, GJB1,
HSPB3, HOXB13, DCAF4, KCNC1, NR2F2, MUC4, SLC22A7, C5, NUDT3, HCFC1R1, DDX11, DMBT1, ZNF79, DLX6, TNNI2, CCR7, DOCK2, NPPA, NEK3, CD40LG, CMA1, CACNA1S, ARTN, CEACAM5, SOCS2,
GRP, HSDL2, KIF5C, PLA2G2A, CD37, OR1D2, RIN3, TBXAS1, SCNN1B, UNC119, LGALS14, MRPL24, SLC6A4, NVL, BNC2, FHL3, GAS8-AS1, PRB1, PSTPIP1, ANP32B, EMILIN2, AMHR2, ZFAND3, ARHGAP6, PNMT,
RAB40B, KLK3, FOXO1, ABO, MYOD1, SSX3, CASQ2, CHRNA1, SMARCC1, SGK1, KAT8, GAS7, KCNJ12, SIRT2, DDX3Y, FSD1, KLRK1, CBX2, PTPRT, SOX21, FCGR2A, CDK5RAP2, GDF11, HCK, TNFRSF1B,
GP2, TFAP2B, CBFA2T2, ZNF778, MYF5, TLL2, PIEZO2, OR7A5, TNFSF14, FOXA1, PAX9, ACAP1, SSTR4, MYOM1, TBL2, MRPS27, AKAP6, TAAR5, TRPV4, HPN, G0S2, THG1L, AKAP5, CCL7, MMP19,
PRSS12

Decreased expression (227):
UBE2J1, CDH12, GBA3, TMEM47, MFGE8, MAPK9, DDO, TSPYL4, ARID4B, SYNCRIP, APOBEC1, RBM34, UBE3B, GAREM1, ZNF232, CFLAR, GNPDA1, PNISR, CHGB, SPINK2, ASTN1, MDFIC, FAIM, HOXA5, MZF1,
PIH1D1, SEC61G, SEMA6D, HCCS, CITED2, DSE, ZNF135, HPGD, EDIL3, SAP30L, BTF3P11, ADA, TRIM27, PEX13, MT1F, RHCE, CCSER2, RORB, RHD, ENPEP, WAPL, PIN1, PPP3R1, DYNC2H1, QPCT,
FLAD1, SMYD3, PELO, ITFG1, NUP62CL, MCUR1, UTP3, TFAP2C, POLR3C, TRIM52, RAB32, GOLPH3L, INPP4A, PLIN4, SLC33A1, TFB2M, HELLS, ZNF345, PTGER4, TTYH1, DNAJC15, TOGARAM1, PLCH1, SFT2D2, CYP11B1,
RNF14, PCMT1, RASA4, CD2AP, NAA40, RASIP1, TRADD, ZKSCAN5, CEP70, ZNF500, TPD52L2, CNR1, SLC30A1, PIGG, PBLD, OCEL1, CFL1, ZZEF1, GPRASP1, POU5F1B, GDPD2, BBOX1, CSNK1A1, CEP83, ZNF362,
LGR4, FBLN5, WHR1, EML1, HJURP, TPBG, TP53I11, ZNF696, MYL1, VEZT, SAC3D1, FUT9, ISG20L2, RAB21, PARP6, TOX, ADNP2, ZNF419, PRG3, DDIT3, GRHPR, DEFA5, RBKS, CTNND2, EFNB2,
DENND1B, NDUFB4, HAT1, ABCD2, TSPYL1, LINC01587, EFNA1, POP7, TRAF6, PMM2, COX6A1, MREG, KHDC4, MGAT4C, RPS24, GDPD5, AZU1, MAN2A1, SLC28A2, TIAM2, UFL1, ZBTB24, HEPH, GRAMD2B, CEP162,
ACE2, ECHDC2, MIS12, VAMP8, DSC2, CLK4, ATAD2B, KLF8, TRIP4, ZNF667, PRG2, PIGQ, RPS18, MINPP1, RAVER2, IL6R, NUSAP1, PFKFB2, MINDY2, TNKS2, JTB, ZNF292, FABP6, CSRNP2, NDUFS6,
PIWIL2, KCNMB1, ADCY6, MYO1E, AKR1A1, CERK, SPRING1, EOLA1, COX7A2, TCTN1, ZNF484, CDC34, DSG2, ICE1, VANGL1, SFXN3, GABRB3, DR1, ACTR3B, METTL22, TTK, SRP14, MFAP3, ZNF354A, GOLGB1,
ZNF165, GIPC2, RAB5A, KDR, NFE2L2, NPEPL1, DCAF8, UNC45A, SULT4A1, FTO, PINK1, TMCC2, LZTR1, ESRP2, RIPK1, PAWR, ZNF140, EOLA2, SNX3, NXT2, OIP5, SLC25A37, PAX6, LRRC8B, EPB42,
CD164, OFD1
